Gene set: SBDS
Species: Homo sapiens
Database: Harmonizome dataset CM4AI KOLF21J CRISPRi Gene Perturbation Atlas
Description: Shwachman-Bodian-Diamond syndrome. This gene encodes a member of a highly conserved protein family that exists from archaea to vertebrates and plants. The encoded protein may function in RNA metabolism. Mutations within this gene are associated with Shwachman-Bodian-Diamond syndrome. An alternative transcript has been described, but its biological nature has not been determined. This gene has a closely linked pseudogene that is distally located. [provided by RefSeq, Jul 2008] (NCBI Entrez Gene Database, 51119)
Set type: gene perturbation
Association: gene-gene perturbation associations by differential expression of gene A following perturbation of gene B
Measurement: gene expression by RNA-seq

Increased expression (264):
OXCT2, GPR26, CCNG1, TMOD1, ANKRD33, RGMA, PCDHA11, NPIPB9, C6orf58, CACNA1S, AMDHD1, UBE2QL1, CFAP57, CELF6, CLDN34, RRAD, TTLL13, KRT17, DEPP1, TNS1-AS1, LCP1, FAM161B, SLC22A2, CROCC2, GPA33,
RNF227, PLVAP, CYP2E1, PLEKHG7, TBX21, TAS2R5, RSPH6A, MDP1, MYBPHL, NDRG1, ASB15, SLC6A2, SLC6A3, TPRKB, SLC5A8, GPR6, NANOS3, FOXA2, GPR21, CA6, REN, ADGB, ASMT, UBE2U, SFTPB,
PCDH8, C9orf152, GMFG, UBA7, SFXN3, TAS2R1, DGAT2L6, AZGP1, OR2AG2, NOTUM, FFAR4, PAX6, MANSC4, SIGLEC7, ASB10, TUBB1, GABRA1, TNNT3, RPS21-DT, STYXL2, ERVW-1, RAG2, ZG16, RSPH4A, IFIT1B,
ADRB3, OR1C1, IMPG1, ARL14EPL, SLC22A8, CCDC9B, TEDC1, CIMAP1D, LOC124902436, H3C13, SPAAR, H4C14, CENPVL2, H3C14, CFAP73, ATP5MGL, CFAP141, SPATA31G1, CSAG2, SYT15, IDO2, CBLN3, PSAPL1, IRF5, TFPI,
MAP1LC3C, DMP1, GGT5, OAS1, ATP13A5, DNAI2, SLC22A25, CYP3A4, HNF1B, OOSP1, GJD2, PRRT4, SH3TC2, HSPB6, SLC45A2, LEF1, TLR4, KCNAB1, SIM2, FPR2, PLA2G4E, RAD51AP2, CLCNKA, HSD17B13, KCNS1,
CXCR6, THEM5, EIF3CL, TMPRSS12, S100Z, MAP3K19, WFDC6, KLB, SPINK9, GPRC5D, CLEC4D, LRRC38, CIB4, SYTL4, HS3ST6, PLEKHS1, ACKR2, RGR, ABCA10, NUTM2D, FNDC8, TSNAXIP1, VIL1, RGS11, AMER3,
OR14A16, OXGR1, LAMP5, TRPM1, C2CD4A, CLEC2A, R3HDML, SYNGR4, PGR, CRYGN, CALY, NXF2B, CAPSL, COPZ2, GMNC, FAIM2, SYCE3, C8orf74, NAT2, ESPNL, OR52N2, SIDT1, CPB2, CD68, TP63,
ITGAD, SCIN, PCDHGA11, CYP26B1, DDX53, RTP3, ITIH3, MAS1, INTS9, KLK2, LDHC, IKZF3, CTXN3, MYO1A, NUP54, SNTG2, ELP1, LGALS9, SBK1, CRIP1, CFAP251, ISCA2, RALB, THG1L, ZNF516,
PPP1R16B, UBAC2, IRF2, PLEKHA7, CNTNAP1, EPHA8, MRPS22, YIPF7, PRIMPOL, PCDH20, SPX, RGS6, DYNLL1, SNTB2, CRYZL1, CDT1, SLC38A8, MRLN, SAT2, ACE, GSTM2, TIMP2, DDX1, MRPS31, CENPA,
CBR1, CAPN1, USP7, AURKA, LHFPL3, PCGF2, UBAP1L, SF3B2, DLGAP5, AKT1S1, INPP5A, PPIL3, CAP2, NUSAP1, SLC9A1, COA6, FRG1, MPHOSPH8, TIMMDC1, ZPR1, CDKN1A, HINFP, NSMCE1, DACH1, ZSCAN20,
HLA-E, C1GALT1, CAPZA2, CD163L1, MRPS5, COBL, ZNF551, MYL6, DYRK3, COASY, CYP7B1, HECTD3, ZFPM1, NCBP2AS2

Decreased expression (130):
MYB, GGACT, DUSP2, CORO1A, SLC10A1, MAPK1IP1L, H2BC4, LRTM1, DACT3, LEAP2, SRRM1, ATOSB, SRSF10, DCLK3, CD70, LBHD1, GPHN, IFT43, NOS3, CBFB, PRH1, GATA4, DNAH7, HLA-DPA1, OVCH1,
CACNG3, AHSG, TRPV2, POLR2J2, COL20A1, S1PR5, REC114, SCIMP, GFRA3, PRRT1, LYNX1, C16orf89, MYH15, TRPV3, SPNS2, RGPD1, ATP8B4, CKM, EPOP, IFT70A, ZNF843, GPR18, SMIM18, MORN5, FERMT3,
EXD1, EBF3, CCDC78, TTC29, LMNTD1, ADRA1A, ANKS1B, VCF1, FASTKD3, ANKRD40, KCNB1, ZNF181, H3C8, NANOS1, MADCAM1, SPDYE12, NLRP12, PFKL, LMO1, CLMP, ITPRID1, STX19, PEG10, MID1, SANBR,
NPFFR2, ZNF490, FAM171A2, CDK5RAP2, CDK8, CADM2, KIF3C, SMC3, NTNG2, ANKDD1B, CCDC22, KCNK10, HMGCR, ATG101, MYSM1, WFIKKN1, ADPGK, SERTAD4, TMOD3, SPATA1, HSPH1, TRIM37, MTMR10, RAB5IF, PPP2R2B,
TUBGCP3, TMEM42, SIRPA, WASHC1, PPP1R9B, MECR, GEM, DHFR2, NUDT17, P2RX5, EHD2, FAM174B, MTF2, SULT1C4, CCER2, PLXDC2, MSH3, FBXO30, NOB1, RAB2A, HTT, NPIPB5, POLB, ARL4A, GGCT,
AAR2, EXOSC9, STAT5B, PRKD3, TMEM177
